Organism: Homo sapiens
Source: KnockTF
Method: differential expression after knockdown or knockout of a transcription factor or cofactor; direction is not given

Most changed genes, in the source's order (500):
CD180, NCF1C, C4BPA, LEFTY2, JCHAIN, GAS7, KCNJ5-AS1, CNTN2, SIGLEC7, LMAN1L, GLDC, CLEC5A, IGFBP3, HLA-DRA, PLEK, KANK4, TAFA5, SULF2, TMEM108, MMP2, ZNF385D, TMEM132A, KCNA4, IHO1, A2ML1,
CYP2B6, MYPN, PLPP3, PROC, CP, COL16A1, OTOF, PLD4, TFEC, TEKT3, A2M, SIRPB1, FMN2, USH1C, DENND2D, KRTAP10-10, LIN7A, TGM4, CHST4, UST, TGFBR2, SERPINB5, SIPA1L2, DMGDH, NELL1,
RARRES1, HCK, JCAD, DNAH7, PPP1R1C, ITGB2, HMOX1, GSTM5, CFP, TMEM151B, TPPP3, VWA3B, PRR5L, DAO, TLL1, ABCA1, CD48, KCNE4, NID2, FMOD, ATCAY, SIGLEC14, TYROBP, INSL3, HUNK,
EPHA4, CPLX4, FRMPD2, BARX1, PACRG, LST1, KNDC1, ANG, RASSF2, SNX20, DTX1, SGMS2, CCL3L3, SFTPB, ACTC1, OR4N3P, PRTN3, DEFB124, CCL2, LOC284632, RNF212, KIRREL1, GPR20, SLC15A3, FABP1,
LMO3, CCR9, HS3ST5, MYOM3, DMP1, TM6SF2, ITIH3, CPLX2, MSLN, MYCN, ASB15, TMEM63C, ZBTB7C, WFDC3, LAMA3, ACSM5, WWTR1, FAS, LILRB4, TMEM174, IL1RN, SULF1, GNGT1, ST3GAL6, CNGB1,
ASXL3, ANKK1, C10orf105, ALOX5AP, SUSD4, EXD1, GFPT2, ADAMTS8, MMRN1, PADI3, EPS8, MAP6, OR4D11, POTEC, PSG9, HLA-DOA, NRXN3, LAX1, MT3, ACTN3, CYTH4, DNAH11, H4C12, CLEC4A, NAPSB,
ADAMTS2, TMEM278, WNT6, CD101, ABCB11, SEMA3C, FOXE1, LAMA2, LOC100130950, BCL2A1, SIGLEC5, ADAMTS12, TMEM119, SHROOM3, CEACAM8, C9orf43, TBC1D30, SCN3A, PSG6, KRT77, RFPL2, THSD4, OSBPL1A, BATF, DACT1,
RSPH10B2, GPR34, CALCR, EGR2, EDA2R, AGT, CELSR1, GGT6, SLC5A9, SLC26A3, LGI1, PEX5L, STOML3, ADAMTS5, TIGIT, KRT19P2, ST18, ERG, COL11A1, SLC22A2, LRGUK, FCRL1, TLR5, LY96, DNAI3,
APOC1P1, CTSW, GBP3, ARSI, TRIM40, PDE6A, CHIT1, DUOXA1, CD163, SLC6A4, LCT, LY9, FADS6, CGA, GPR132, GBP4, CPN2, KLRC3, DHRS9, ABCG2, SLC12A1, SLC25A47, ZNF462, KCNQ1, MACROH2A2,
PLA2G2D, EDAR, SCEL, NDST4, KSR2, MPPED1, GAS2, ISM2, CELA3A, CD248, CHST8, AGXT, RHEX, CD74, CTHRC1, CETP, CPNE6, NOVA1, KLHL30, MUC6, FAM180A, DSP, CLEC4M, NRXN1, ADORA3,
LRRC25, CTRB1, SPON1, H2BC3, SORBS2, HLX, TSPAN12, TASL, PCSK2, COL2A1, FAM50B, LRRTM2, CLIC6, AKNAD1, FRZB, ALPG, CDS1, ASB11, RFX6, DPYD, HLA-A, TEX101, CD96, DCX, IRGC,
CDH18, TAAR8, HEG1, CLVS1, IQCF5, CPE, CLEC17A, SH3RF2, OR6V1, PDE1B, GPR143, GALNT3, KMO, PLG, ATP1A4, HNF1A, FAM170A, LALBA, ITGAM, ATP10D, COBLL1, IFI16, KLK3, MYOC, FCN1,
TGM5, TECTA, DPYSL3, RAX, LRRC49, OR7G1, CCDC38, OR2AK2, SIRPB2, PSORS1C1, NCF2, SUSD2, FGF1, ANKRD44, GASK1A, IP6K3, KLRG2, H3C7, EPS8L3, RHOB, SDS, CD79A, CASP4, PRDM16, NLGN4X,
WNT9B, KLRK1, VSIG4, PGAM2, IGSF9B, LAMA1, HHLA2, XIRP1, CD302, PCDHAC2, ACMSD, TIMP4, GREB1L, LY6D, CDH5, CALY, FOXL1, PLEKHN1, AKR1D1, MYO1G, SLC22A16, SLC7A14, RASD2, FGF9, TNFSF8,
NR0B2, NKD1, LRRC8C-DT, SP7, CYTIP, RFX4, WWC1, SLC6A20, NPR1, SLC4A3, SLC19A3, IFI44L, ANKS1B, SH2D5, GHRHR, PGA5, IL21R, SLC23A1, RAB27B, PATJ, MRAS, SNAP91, SLC4A9, HOXA7, TLR10,
LIAT1, LCTL, SCARA5, OTOA, ZNF527, LOC340357, LRRTM1, PDGFRB, KRT78, SLC25A48, MGAM, CRX, CD4, NTS, PHETA2, EPN3, APOBEC3H, AGXT2, RGS8, PPP1R9A, PIGR, CTLA4, CCDC158, FHIP1A, SAMD14,
BDKRB2, CDH2, FBXW10, NIPAL4, S100A7A, FAM111B, CYS1, HEPN1, ZNF469, EMX2OS, MYCNOS, DKFZp434J0226, TMEM59L, JAML, TBC1D3B, MYBPHL, ANGPTL4, CORO1A, IL12RB1, WDFY4, RASEF, LINC03040, NCF1B, FAM41C, IZUMO2,
CLEC3B, IGF1, ESR1, ZNF365, CD79B, FAM135B, KRTAP5-6, FXYD3, NPTX2, CFHR5, ENPP6, GBX1, FAM107A, PTH2, WFDC1, IGFBP5, SAMD11, OR5C1, CABYR, CIMIP2A, GPR179, USHBP1, ESPNP, GUCA1A, ASB18,
AGBL4, KRTAP16-1, EVPL, ATP2C2, EDN2, MARCKS, FFAR2, VNN2, BLNK, NEFM, APBA1, KCNH1, UNC80, MS4A2, LRFN2, MAJIN, FOXI1, FLJ40194, ZNF354C, ZNF648, BTBD17, ITGAX, TRAF3IP3, MOBP, RARRES2,
PSD3, GPX1, ATP1A2, AQP7, OR2V2, KRTAP5-3, TRIML2, ZFP91-CNTF, IBSP, RIMBP2, CRYBB1, FER1L6, RMST, CRYBG1, S100A4, FCER1G, CTTNBP2, ENOX1, LILRB2, TNNI1, CD300C, GDNF, KLK12, GRM7, MUC21

Perturbed factor: GATA1 (DataSet_02_60)
